Organism: Rattus norvegicus
Source: Enrichr library TG GATES 2020
Set type: genes differentially expressed in rat or human cells and tissues after a compound
Resource: https://toxico.nibiohn.go.jp/english/

Genes (58):
Abcc3 Aldh1a7 Por Baz1a Ca2 Cd8a Cdc20 Cenpf Cpa3 Crem Crot Cxcl13 Cyp3a9 Dnajc12 Emp1 Fam13a Gadd45a Gfra3 Golt1a Gsta3 Hamp Homer1 Hsd11b2 Ier3 Il7r
INF2Q L3hypdh LOC100912093 LOC102550246 LOC102554796 LOC102555400 Mcpt1 Mga Mgam Mtmr7 Nfkbiz Nhej1 Nox4 Pilra Plk2 Prc1 Prlr Prps2 Rab40b Rasd1 Reep6 Scpep1 Slc22a8 Spink1 Sv2b
Tamm41 Tbc1d31 Tbc1d9 Tbx3 Trib3 Trim36 Tspan6 Ugt2b34l1

Gene list: 3d RAN
